Organism: Homo sapiens
Source: Enrichr library RummaGEO DrugPerturbations 2025
Set type: genes differentially expressed after treatment with a drug or compound
Resource: https://rummageo.com/

Up-regulated or higher (1375):
A1BG, ABAT, ABCA2, ABCA5, ABCB1, ABCD2, ABHD3, ABHD4, ACADL, ACAN, ACER3, ACKR3, ACSBG1, ACSM5, ACTN2, ACYP2, ADAM12, ADAMTS1, ADAMTS12, ADAMTS9, ADCY1, ADCY2, ADCY5, ADD2, ADGRB2,
ADGRB3, ADGRE3, ADGRG1, ADGRL1, ADGRL4, ADGRV1, AEBP1, AFAP1L1, AFDN, AFF2, AFF3, AGAP1, AGTPBP1, AIF1L, AJAP1, AKAP8L, ALDH1A2, ALK, ALLC, ALOXE3, ALX3, AMER2, AMPH, ANGPTL1, ANK2,
ANKDD1A, ANKMY2, ANKRD10, ANKRD12, ANO5, APBA1, APBB1, APBB2, APH1B, APLP2, APOE, ARB2A, AREG, ARHGAP25, ARHGEF2, ARHGEF5, ARHGEF7, ARL16, ARL3, ARL5B, ARMCX3, ARMH4, ARNT2, ARRDC3, AS3MT,
ASAP1, ASCC1, ASCL1, ASGR1, ATAT1, ATF3, ATP10A, ATP12A, ATP1A3, ATP1B2, ATP2B4, ATP6AP1, ATP6V0A1, ATP6V0B, ATP6V0C, ATP6V1G1, ATP8A2, ATP9B, AUTS2, AVPR1A, AXIN2, AZGP1, AZIN1, AZIN2, B3GAT1,
B3GNT7, B4GALNT4, BAALC, BACE2, BACH2, BAG1, BARX1, BASP1, BCAM, BCAP31, BCL11B, BEAN1, BEND5, BEST2, BEX2, BEX4, BHLHA15, BMP7, BMX, BORCS7, BPGM, BRSK1, BSCL2, BTN1A1, BZW1,
C11orf58, C12orf56, C12orf57, C18orf32, C1D, C1orf115, C1orf226, C1QTNF4, C2CD4C, C2orf80, C6orf118, C8B, CA10, CA2, CACNA1A, CACNA1E, CACNB2, CACNB4, CACNG4, CACNG5, CACNG7, CACNG8, CACYBP, CADM1, CADM3,
CADM4, CADPS2, CALCB, CALCRL, CAMK1D, CAMK2B, CAMK2N1, CAMTA1, CANX, CAPN3, CARMIL3, CASQ1, CBLN2, CBX8, CCDC110, CCDC121, CCDC136, CCDC149, CCDC160, CCDC167, CCDC175, CCDC180, CCDC30, CCER2, CCKBR,
CCNH, CCR7, CD300A, CD8A, CD9, CDC42EP5, CDC50A, CDH20, CDH23, CDH4, CDK14, CDKL3, CDO1, CDYL2, CELA2B, CELF2, CEND1, CENPVL1, CENPVL2, CENPVL3, CEP112, CEP135, CERS1, CERS4, CFAP210,
CFAP300, CFH, CFTR, CGN, CHCHD2, CHIC2, CHRD, CHRDL2, CHRM1, CHRM2, CHRM3, CHRNA4, CHST11, CHST8, CIB2, CISD2, CLCN6, CLDN11, CLDND1, CLEC2D, CLEC2L, CLIC5, CLK4, CLOCK, CLSTN1,
CLSTN2, CLSTN3, CLTB, CLTC, CLXN, CNIH2, CNTFR, CNTN2, CNTN5, CNTN6, COASY, COBL, COL19A1, COL25A1, COL5A3, COLEC11, COLGALT2, COPE, CORIN, CORO2A, CORO2B, COX6A1, COX7A2, CPAMD8, CPE,
CPEB2, CPEB3, CPPED1, CPT1C, CPVL, CR1L, CRABP1, CRACDL, CRB2, CREB5, CREBZF, CREM, CRHR1, CRIPT, CRISPLD1, CRMP1, CRYGD, CRYM, CSGALNACT1, CSKMT, CSPG4, CTHRC1, CTNNA1, CTNNBIP1, CTNND2,
CTSD, CTSV, CTTNBP2NL, CTXND2, CX3CL1, CXCL14, CXorf51B, CXXC4, CYBB, CYFIP2, CYP27A1, CYP39A1, CYP4X1, CYP7B1, CYTH2, CYTL1, CYYR1, DACT2, DAPK1, DAPK2, DAZ1, DAZ2, DAZ3, DAZ4, DCHS1,
DCHS2, DCLK1, DCTN4, DDIT3, DDOST, DDR1, DENND2C, DES, DEUP1, DGCR6L, DGKE, DGKI, DHPS, DHRS13, DHX40, DIPK1B, DLC1, DLGAP1, DLK1, DLL1, DMAP1, DMD, DMPK, DMRT2, DMTN,
DMWD, DNAAF3, DNAH1, DNAH10, DNAH9, DNAJA1, DNAJB1, DNAJB2, DNAJC1, DNAJC15, DNAJC18, DNAJC24, DNMT3A, DOCK3, DPF2, DPP6, DPY19L2, DPYSL4, DPYSL5, DRP2, DSC3, DSCAM, DSCAML1, DSG2, DTX1,
DUSP28, DUSP8, DYDC2, DYNC1I1, DYNC2LI1, EBF3, ECRG4, EEF1G, EFHD1, EFNB3, EGFL7, EGFLAM, EIF3F, EIF4E3, ELAVL4, ELMO1, ELOVL7, ENO2, ENPP3, ENPP5, ENPP6, EPB41L1, EPB41L3, EPCIP, EPHB3,
EPSTI1, ERICH2, ESRRG, ETV3, EVC2, EXOC1, EYA1, EYA2, FA2H, FABP4, FADS2, FAIM2, FAM110C, FAM124A, FAM131B, FAM135B, FAM13C, FAM162B, FAM169A, FAM171B, FAM180A, FAM184A, FAM194C, FAM237B, FAM3B,
FAM89A, FAM90A12, FAM90A23, FAM90A24, FAT3, FBLN2, FBLN5, FBN2, FBN3, FBXL7, FBXW11, FCGR2A, FCGR2B, FCHO1, FGF10, FGF11, FGFBP3, FIBIN, FIG4, FLOT1, FMN2, FMNL3, FMR1, FNDC4, FOSB,
FOXB1, FREM2, FRG2, FRG2B, FRMD5, FRRS1L, FRY, FST, FTH1, FUBP3, FUNDC2, FUT9, FXYD1, FXYD6-FXYD2, FXYD7, FYCO1, FYN, FZD10, GAB2, GABBR1, GABBR2, GABRA2, GABRA3, GABRA5, GABRB1,
GABRB3, GABRG3, GABRQ, GAD2, GAL3ST3, GALNT12, GALNT15, GALNT8, GALNTL6, GALR1, GAPDH, GAREM2, GAS7, GDAP1, GDAP1L1, GDF6, GDI1, GDNF, GDPD2, GFRA2, GGH, GGT7, GIMAP8, GJB3, GLP1R,
GLT1D1, GLUL, GNAL, GNAS, GNB1, GNG7, GNL1, GOLGA6L10, GOLGA6L24, GOLGA7, GPC1, GPC2, GPC3, GPC5, GPHRB, GPM6B, GPR12, GPR139, GPR162, GPR17, GPR50, GPR88, GPRC5B, GPRIN3, GPX3,
GPX7, GRB14, GREM2, GRIA2, GRID1, GRID2, GRID2IP, GRIK3, GRIK4, GRIK5, GRIN2B, GRM3, GRTP1, GSG1L, GSKIP, GSTM3, GSTM4, GSTP1, GYPC, H2AC12, HAPLN3, HAPLN4, HBEGF, HCRTR1, HDAC2,
HECA, HENMT1, HES6, HEY2, HGFAC, HHIP, HHIPL1, HIKESHI, HINT1, HINT3, HIP1, HLA-DRB5, HMGCR, HMGCS1, HMOX1, HMSD, HNRNPC, HPCA, HRH2, HRK, HSD17B4, HSPA12A, HSPA1A, HSPA1B, HSPA1L,
HSPBAP1, HUNK, HVCN1, ID4, IDI1, IDS, IER2, IGDCC4, IGLON5, IGSF11, IGSF21, IGSF3, IGSF8, IGSF9B, IL16, IL1RAPL2, IL20RA, IL31, ING1, ING3, INHA, INSIG1, INSM1, INSYN2A, INTU,
IRF8, IRS2, ITGA1, ITGA7, ITIH4, ITM2B, JAKMIP1, JAKMIP2, JAM3, JPH4, JSRP1, JUN, KALRN, KANK1, KAZN, KCNA1, KCNA2, KCNA3, KCNA5, KCNA6, KCNC3, KCND2, KCNH7, KCNH8, KCNIP1,
KCNIP3, KCNJ10, KCNJ16, KCNJ9, KCNK10, KCNK3, KCNK9, KCNN2, KCNT2, KCTD20, KCTD8, KDR, KHDRBS3, KIAA0319, KIF1A, KIF21B, KIF5C, KLF12, KLHDC8A, KLHL14, KLHL32, KLHL7, KLK14, KLRC2, KPNA5,
KRTAP19-5, KRTAP5-4, L3MBTL4, LAMP3, LAMP5, LANCL3, LAPTM4B, LCMT1, LCN12, LCORL, LCTL, LDB2, LDLRAD4, LEF1, LEPROTL1, LGALSL, LGI3, LGI4, LGR5, LGSN, LHFPL3, LHFPL6, LINC02798, LINGO1, LLGL1,
LMF1, LMO4, LMOD2, LMTK3, LOXL3, LPAR4, LPL, LRAT, LRIT2, LRRC34, LRRC3B, LRRC43, LRRC4B, LRRC63, LRRC75A, LRRN1, LRRTM2, LRRTM3, LSR, LTAP1, LYNX1, LYPD1, LZIC, LZTS1, MAB21L1,
MAF, MAFB, MAFF, MAGED4, MAGEL2, MAMLD1, MAN1C1, MAOA, MAOB, MAP1B, MAP2K6, MAP3K1, MAP3K13, MAP6, MAP7D2, MAPK10, MAPK4, MAPRE2, MAPRE3, MAPT, MARCHF11, MARK1, MBOAT2, MCF2L, MCOLN1,
MCOLN3, MCRIP1, MCTP1, MCTP2, MCUB, MCUR1, MDFI, MDGA2, MED30, MEGF11, MEIOC, MEIS3, METAP2, MFAP3L, MGAT4A, MGMT, MICU2, MMAB, MMP15, MMP24OS, MOCS2, MOGAT3, MOXD1, MPP2, MPZ,
MRFAP1, MROH8, MRPL53, MSH4, MSI1, MSRA, MTCL3, MTMR9, MUC12, MUC17, MUC5B, MUSK, MVB12B, MXD1, MYBPC2, MYH14, MYH7, MYL6B, MYO3A, MYRF, MYRIP, NAALAD2, NABP2, NAP1L2, NBEA,
NCALD, NCAM1, NCAN, NDFIP2, NDUFA2, NDUFB9, NECAB2, NEFM, NELFE, NES, NETO1, NEU4, NEURL1B, NEUROG1, NEXMIF, NF1, NFASC, NFU1, NICOL1, NIM1K, NINJ2, NKAIN1, NKD1, NKIRAS1, NKX6-2,
NLGN2, NLGN3, NLGN4X, NME5, NMRK2, NNAT, NOAZFP, NOL4, NOS1AP, NOTCH1, NOTCH2NLR, NOVA1, NOVA2, NPAS3, NPNT, NPPC, NPTX2, NPY, NPY1R, NPY2R, NPY5R, NR0B1, NR1D1, NR2F1, NR4A2,
NRARP, NRG3, NRGN, NRK, NRP2, NRSN1, NRXN2, NSUN7, NTM, NTN1, NTNG2, NTRK2, NTS, NUP210, NXF1, NXPH1, NXPH2, NXPH3, OBSCN, OBSL1, OCIAD1, OLFM1, OLIG1, OLIG2, OR2L13,
OR2W3, OSBPL10, OSTM1, OVOL1, P2RX6, PABPC1L2B, PAICS, PAIP2, PALD1, PALLD, PALM, PAPSS2, PARD6G, PARM1, PARP8, PAX3, PBX3, PCDH1, PCDH10, PCDH11Y, PCDH17, PCDH20, PCDH8, PCDH9, PCDHA1,
PCDHA6, PCDHB10, PCDHB2, PCDHB3, PCDHGA5, PCDHGA7, PCDHGA9, PCDHGB2, PCGF3, PCGF5, PCP4, PCSK1N, PDE10A, PDE1B, PDE7B, PDE9A, PDLIM3, PDZD2, PDZD4, PEA15, PEAK1, PEG3, PELI1, PENK, PEPD,
PGAP1, PGCKA1, PGM3, PGR, PHF1, PHLPP1, PHYHIPL, PI15, PIANP, PIEZO2, PIGU, PIK3R1, PIPOX, PIR, PIWIL1, PIWIL3, PJA2, PKIA, PKIB, PLA2G7, PLAAT3, PLAC9, PLCB1, PLCE1, PLCL1,
PLCL2, PLD3, PLD5, PLEKHG1, PLG, PLIN5, PLPP3, PLPP5, PLPPR5, PLXDC1, PLXNA2, PLXNC1, PM20D1, PMVK, PNMA2, PNMA3, PNMA6A, PNMA8C, PON2, POU3F1, POU3F3, POU3F4, POU6F1, POU6F2, PPARGC1A,
PPL, PPP1R14C, PPP1R15A, PPP1R17, PPP1R1A, PPP1R3C, PPP2CB, PPP2R2A, PPP2R5B, PRAME, PRDX2, PREX1, PREX2, PRG2, PRKAA2, PRKCA, PRKCB, PROM1, PROS1, PROX1, PRR23D2, PRRG3, PRSS12, PRSS35, PRX,
PSD2, PSMB2, PSMB6, PSMC3, PTF1A, PTGFR, PTGR1, PTOV1, PTP4A1, PTP4A3, PTPN20, PTPN5, PTPRD, PTPRG, PTPRN2, PTPRT, PTPRZ1, PWWP3B, PXYLP1, PYCARD, QKI, QPCT, RAB30, RAB33A, RAB38,
RAB39A, RAB39B, RAB3B, RAB3IP, RAB4B, RAB5A, RAB6B, RAB6D, RABAC1, RAD23A, RAD23B, RALYL, RAPGEF1, RARRES1, RASA4, RASA4B, RASAL1, RASD1, RASGRP2, RASSF2, RB1, RBAK-RBAKDN, RBFOX1, RBM18, RBP4,
RCAN2, RCN1, REEP1, REEP2, RELL2, RET, RFPL2, RFPL4A, RFPL4AL1, RFTN2, RFX4, RGS2, RGS22, RGS7BP, RHBDL3, RIC3, RLF, RND2, RNF128, RNF157, RNF175, RNF180, RNF182, RNF183, RNFT2,
ROBO2, ROM1, RORA, RPE65, RPL39L, RPL6, RPRD1A, RPRM, RPS20, RPSA, RRAGD, RSPO4, RSRP1, RTN1, RTN3, RTN4RL2, RUBCNL, RXFP1, RYBP, S1PR1, SAMD14, SAMD8, SAP18, SARAF, SBK1,
SCD, SCG3, SCHIP1, SCN1A, SCN4B, SCN7A, SCNN1B, SCNN1G, SCPEP1, SDC3, SDCBP, SDCBP2, SDK2, SEC61A2, SEC61B, SEC61G, SEC63, SECISBP2, SELENOK, SELENON, SELENOW, SEMA4D, SEMA5B, SEMA6A, SEMA6B,
SEPTIN14, SEPTIN3, SEPTIN4, SERINC1, SERP2, SERPINA3, SERPINA5, SERPINB8, SERPING1, SESN3, SETD9, SEZ6L, SF3B1, SFMBT1, SFRP1, SFRP2, SFRP4, SFTPA2, SFXN5, SGCB, SGCD, SGCZ, SGK3, SGMS2, SH3GLB1,
SHANK3, SHC2, SHF, SHISA6, SHISA9, SHISAL1, SHMT2, SHOX, SHOX2, SHROOM4, SIAE, SLAIN1, SLC10A4, SLC17A8, SLC18A3, SLC1A3, SLC22A3, SLC24A3, SLC25A25, SLC29A4, SLC2A13, SLC34A2, SLC38A11, SLC38A3, SLC39A6,
SLC48A1, SLC4A10, SLC4A3, SLC4A4, SLC4A8, SLC6A11, SLC6A12, SLC7A3, SLC7A8, SLC8A3, SLC9A2, SLC9A3, SLC9C2, SLC9D1, SLCO1C1, SLCO3A1, SLFN11, SLIT3, SLITRK2, SLITRK3, SLITRK4, SMIM18, SMIM19, SMIM29, SMIM38,
SMOC2, SMPDL3A, SNAI1, SNAP25, SNCAIP, SNRNP27, SNTG2, SNX10, SNX3, SNX32, SOBP, SOD3, SORCS1, SORCS3, SOX1, SOX10, SOX5, SOX6, SPANXN2, SPATA31G1, SPATA46, SPATA6, SPICE1, SPMIP6, SPOCK3,
SPON2, SPRED3, SPRING1, SRCIN1, SRD5A3, SRFBP1, SRGAP2, SRP72, SRSF12, SST, ST13, ST8SIA4, ST8SIA5, STARD4, STEAP1B, STIM2, STK26, STK32A, STK33, STMN3, STMN4, STPG2, STX1B, STXBP6, SUCO,
SV2A, SYN2, SYN3, SYNDIG1, SYT12, SYT13, SYT17, SYT6, TACR3, TAFA5, TAMALIN, TAPT1, TBC1D19, TBL1Y, TBXT, TCEAL2, TCEAL5, TCEAL7, TCEAL9, TCF7L2, TCHH, TDRD6, TES, TEX14, TH,
THBS4, TIGD3, TIMP4, TKTL1, TLE2, TLE5, TLR2, TMBIM6, TMCC3, TMEFF2, TMEM100, TMEM108, TMEM128, TMEM132C, TMEM132D, TMEM165, TMEM170B, TMEM176A, TMEM176B, TMEM198, TMEM255A, TMEM26, TMEM47, TMEM54, TMEM59,
TMEM71, TMEM8B, TMEM95, TMSB15B, TNFAIP6, TNFRSF21, TNFSF13B, TNN, TNS1, TOX3, TP53I11, TP53RK, TP53TG3F, TPSB2, TRA2B, TRIB2, TRIM36, TRIM37, TRIM43B, TRIM48, TRIM58, TRIM67, TRIM71, TRIML1, TRPC3,
TRPM5, TRPT1, TSC22D3, TSHZ3, TSPAN11, TSPAN12, TSPAN18, TSPAN33, TSPYL4, TTBK1, TTC6, TTC9, TTLL7, TUBB4A, TULP2, TXNDC12, TXNIP, TYRO3, UBB, UBC, UBE2E2, UBL3, UCHL1, UFD1, UGGT2,
UNC119, UNC5C, UQCRB, USP32, USPL1, UTF1, VAMP1, VANGL2, VAX1, VBP1, VEGFD, VGF, VIPR2, VMP1, VSIG2, VSTM4, VWA5A, VWDE, WBP2, WDR45B, WFDC2, WNK2, WNT7A, WSCD1, XKR4,
XYLT1, YPEL4, YWHAE, ZBBX, ZBTB16, ZC3H12A, ZCCHC12, ZDHHC20, ZDHHC22, ZEB1, ZEB2, ZFAND3, ZFPM2, ZIC3, ZIM2, ZMYM5, ZMYND12, ZNF219, ZNF251, ZNF275, ZNF331, ZNF334, ZNF34, ZNF358, ZNF385A,
ZNF415, ZNF423, ZNF428, ZNF429, ZNF43, ZNF439, ZNF460, ZNF467, ZNF536, ZNF558, ZNF568, ZNF57, ZNF595, ZNF641, ZNF669, ZNF704, ZNF721, ZNF738, ZNF776, ZNF785, ZNF844, ZNF850, ZNF853, ZRANB2, ZSWIM6

Down-regulated or lower (674):
ABCC1 ABCC3 ABHD15 ACAA2 ACLY ACOD1 ACOT2 ACSL4 ACTN1 ADAM28 ADARB1 ADAT1 ADCY7 ADGRA2 ADISSP ADM ADSS2 AGAP3 AGMAT AHCTF1 AK5 AKAP1 ALDH3B1 ALPK1 ALPK2
ALX1 AMBN AMIGO2 AMMECR1 AMOTL1 AMOTL2 ANK3 ANKLE1 ANLN ANXA1 ANXA2 ANXA3 ANXA4 AP1G2 ARCN1 ARFRP1 ARHGAP21 ARHGAP24 ARHGAP28 ARHGAP29 ARHGAP45 ARHGEF28 ARID3A ARPC1B ASB13
ASF1B ASPHD1 ASPM ATP11C ATP8B1 AVIL AXIN1 AXL B3GALT5 B4GALT1 BAZ1A BCOR BRCA1 BRD7 C15orf62 C19orf33 C1GALT1C1 C1orf94 C1QTNF6 C2CD2 C3orf80 C6orf141 C9orf40 CACNA1H CAMKK2
CAPN2 CARD10 CARHSP1 CARNMT1 CAV1 CAV2 CAVIN1 CAVIN2 CBX2 CBX6 CCDC85C CCL2 CCNO CCP110 CD24 CDC42EP1 CDC42EP3 CDCP1 CDH11 CDK10 CDK4 CDKN2A CDKN2C CDS2 CDT1
CENPB CEP152 CEP170 CHCHD10 CHML CHRNA9 CHST14 CHTF8 CIAPIN1 CLTCL1 CMTM3 CNOT1 CNOT6L COL16A1 COL1A2 COL3A1 COL5A2 COLEC12 COQ9 CPED1 CPNE7 CPSF2 CPSF4 CPT1A CRACR2B
CRLS1 CSE1L CSRP1 CTDSP1 CTDSP2 CTSA CTSS CTU2 CUL1 CUL7 CYB561A3 CYB5D1 CYP27B1 DACT1 DARS2 DBF4 DCAF4 DCAF7 DCBLD2 DDR2 DDX54 DEGS1 DIXDC1 DLC1 DLX1
DLX6 DMRTA2 DNAAF5 DNASE1L1 DOCK11 DOCK5 DOK4 DPT DPYD DPYSL3 DSPP DTL DUS1L DVL1 DYNC1LI2 ECT2 EDC4 EEF1AKMT3 EEF2K EFEMP1 EGFR EIF2AK4 ELAC2 ELF4 EMILIN1
ENTPD6 EOGT EPHB4 EPOP ERBIN ERO1A ESF1 ESYT1 ESYT3 ETS2 EZR F2RL1 FABP6 FAM111A FAM171A1 FAM20C FARSA FBH1 FBN1 FERMT1 FEZF1 FGF5 FHOD1 FIGNL1 FKBP1A
FLII FLYWCH2 FNDC10 FOXD1 FOXF1 FOXF2 FOXG1 FOXL2 FOXL2NB FOXQ1 FOXRED2 FRZB FSCN1 FSTL3 FURIN G3BP2 GASK1B GATA2 GATA4 GATA5 GATA6 GBP2 GCHFR GINS1 GJA3
GLG1 GLI3 GLMN GLS2 GNG4 GOT2 GPR176 GREM1 GULP1 H1-0 H2AX HDHD5 HECTD1 HMX2 HMX3 HOMER2 HOXA13 HOXB13 HOXB2 HOXB5 HOXB9 HOXC10 HOXC11 HOXC13 HOXC4
HOXC9 HOXD12 HOXD9 HPRT1 HPS3 HSD17B2 HSPB3 HSPB6 HTR7 IARS2 ICAM1 IER3 IFI30 IFRD2 IFT46 IGF2BP1 IMPDH1 INF2 INPP4B IPO4 IQGAP1 IRS1 IRX3 ISCA2 ITGA11
ITGA2 ITGB6 ITGBL1 ITPA ITPR3 ITPRIPL2 IVNS1ABP JCAD JPT2 JUP KANK2 KAT14 KATNB1 KCNK6 KCNMA1 KDM1A KDSR KIAA1217 KIF1C KLHDC4 KNOP1 KRI1 KRT18 KRT8 L2HGDH
LARGE2 LDHA LDLR LDLRAP1 LGALS1 LGALS3 LHFPL2 LHX1 LHX8 LIX1L LMLN LMNB2 LNPEP LOC102724560 LOXL1 LPCAT2 LRATD2 LRP11 LRR1 LRRC17 LTBP1 LZTS2 MAGEA3 MAGEC1 MAML3
MAPK12 MARVELD1 MAVS MAX MBLAC2 MBNL1 MBOAT7 MBTPS1 MCM7 MCM8 MEIS2 MEST METTL1 METTL8 MFAP2 MFAP4 MFN1 MGARP MGAT5 MGP MGST1 MICAL2 MICAL3 MICOS10-NBL1 MIMS2
MIS18BP1 MKX MLH3 MLPH MMACHC MMP2 MOB1A MOGS MPLKIP MPST MRGBP MRPL13 MRPS26 MSX1 MTAP MTFMT MTFP1 MTHFD1 MTR MXRA8 MYBBP1A MYC MYH9 MYL9 MYLK
MYO10 MYO1E N4BP1 NAE1 NAV1 NAV3 NCAPD2 NCOR2 NDE1 NEDD4 NEK7 NEK9 NETO2 NFATC3 NFE2L3 NFIX NHERF2 NHSL3 NIBAN2 NINL NKX2-5 NKX6-1 NLRC5 NMT2 NOG
NOL4L NOP56 NPRL3 NR2F6 NREP NRSN2 NTN4 NUDT19 NUDT21 NUP188 NUP205 NUP93 NUTF2 NXN NXT1 ODAD2 OGDH OGFOD1 OGFR OLFML2A ONECUT3 OPLAH OPRD1 ORAI2 OS9
OXA1L P2RX5 P3H2 P3H3 P4HA2 PAGR1 PALMD PAMR1 PAQR4 PARP10 PAWR PAX9 PAXIP1 PCDHB5 PCDHGA10 PCK2 PCNA PCOLCE PCSK9 PDGFC PDLIM4 PDPN PEAR1 PERP PFAS
PFKP PGRMC2 PHKA1 PHLDB1 PHLDB2 PIEZO1 PIGC PIGW PITPNM2 PITX1 PKN3 PLA2G4A PLAC8 PLAU PLCG1 PLEKHA6 PLP2 PLS3 PML PMS1 POLR1G PPM1F PPP1R12A PPP3CA PPWD1
PRDM13 PRDM8 PROSER2 PRRG1 PRRX2 PSKH1 PSMB10 PSMD5 PTGFRN PTPN14 PTPN9 PTPRA PUS1 PUS7 PWP2 PXK QPRT RAB27A RAB32 RAB34 RASGRF2 RASGRP3 RASL12 RASSF7 RASSF8
RBCK1 RBFOX2 RCOR1 RFLNB RFWD3 RGS9BP RHBDF2 RIN2 RIPOR1 RMI2 RNF135 RNF24 RNPEP RPGRIP1L RPH3AL RPS6KA3 RPS6KA6 RPSA2 RRP1B RTL8B RWDD2B SAC3D1 SACK1D SAMD11 SDC1
SDHA SEMA3A SEMA3C SENP3 SEPHS1 SERPINA2 SERPINB1 SETD6 SIM2 SIX1 SLC12A8 SLC19A1 SLC1A5 SLC25A10 SLC25A2 SLC25A24 SLC29A2 SLC35G2 SLC39A14 SLC4A7 SLC50A1 SLC7A5 SLC7A6 SLCO2A1 SLCO4A1
SLFN12 SLX9 SMAD1 SMARCD2 SMIM3 SNAI3 SNAPC1 SNED1 SNRPB SOAT1 SOX12 SPATA33 SPCS3 SPG7 SPHK1 SPIN4 SPOCD1 SPTBN2 SRPK1 SS18 STC2 STEAP3 STK38 STOM STYX
SUN1 SUSD5 SUV39H2 SYNC SYNGR2 SYNJ2 SYPL1 SYT14 TAF4 TAGLN TASP1 TAX1BP3 TBC1D2B TBC1D4 TBC1D8 TBL1XR1 TBL2 TBX1 TBX2 TCFL5 TCIRG1 TEAD2 TELO2 TEX2 TFAP2A
TGFB1 TGFBI TGIF2LX THOC2 THOP1 TK1 TLE4 TLX1 TLX3 TM9SF1 TMEM171 TMEM185B TMEM25 TMSB4X TMX4 TOR3A TPCN1 TPM2 TPX2 TRABD TRADD TRHDE TRIM47 TRIM55 TRIP6
TRMT5 TSFM TSPAN31 TTL TTLL10 TTLL12 TUBA1C TUBB6 TWIST1 TYSND1 UACA UBE2Z UBTF UCHL5 USP45 VAMP5 VARS1 VASH2 VAT1 VAX2 VCAN VKORC1L1 VOPP1 VPS16 VPS25
VPS35 WDHD1 WDR4 WDR55 WDR6 WDR75 WNT5A WNT7B WWTR1 XPO5 XRN2 XYLT2 YAP1 YDJC ZBTB42 ZCCHC3 ZDHHC8 ZFYVE21 ZHX3 ZMYND19 ZNF217 ZNF343 ZNF398 ZYG11A

Gene list: GSE138863 3 V 0 DISULFIRAM HUMAN
Study: GSE138863
